CRCGN016_MCF10A.TP53.M_24H:I05
Homo sapiens, Harmonizome dataset Carcinogenome Chemical Perturbation Carcinogenicity Signatures

c.i. acid orange 10 33.82 um perturbation at 24 h in MCF10A.TP53.M (Carcinogenome)

Set type: small molecule perturbation
Association: gene-small molecule perturbation associations by differential expression of gene following small molecule perturbation
Measurement: gene expression by L1000 assay

Increased expression (15):
CRELD2, DIPK1A, ADGRE5, MYLK, CNPY3, ST6GALNAC2, CXCR4, TXNL4B, CCNF, SLC5A6, KCNMB1, CNN1, SNAP25, ACAA1, KCTD5

Decreased expression (5):
CAB39, PLS1, EIF5, NUSAP1, TSPAN3
